Organism: Homo sapiens
Source: KnockTF
Method: differential expression after knockdown or knockout of a transcription factor or cofactor; direction is not given

Most changed genes, in the source's order (500):
STOX2, CHRFAM7A, GRIK3, CHRNA3, ADAM12, SCHIP1, MOG, EMX2OS, EGFR, DPP6, KRT78, NOS1, OR4D9, LOC100240735, TMEM174, LOC388942, CD300LG, KLK5, TFEC, SLC47A1, APOA2, PADI1, PSD3, DPYSL5, FAT3,
ITK, ZMAT4, MRO, ADA2, RSPH10B, ALOX15, PODN, FLI1, WDR87, B3GAT1, LSP1, ADCY2, PTPN3, SLC1A3, ESR1, PKHD1L1, ZNF462, EVX1, SNAP91, CHIT1, TUBA3E, CXCR1, PAPSS2, SLC1A2, SRL,
CDH6, GSDMA, SIDT1, RUFY4, DUSP6, ISM2, MYO5C, PRTG, CGNL1, SEPTIN4, LOC100289650, DDX25, B3GALT5, FOLH1, KCNH6, SLC4A4, ATP6V1G2, GRAMD1B, LILRB1, LIN7A, PDE6A, SCNN1B, SPON1, OR4D11, ABCC12,
BDKRB2, RIMKLA, PRELP, SYT8, EPS8, NR5A2, AMOT, NLRP3, KCNJ10, OPN1SW, CALCRL, SPDYA, OR10P1, SLC19A3, SLC6A1, SCG2, BCL11A, SLC14A2, WBP2NL, LILRB4, TNC, LRRC15, HRH2, PLAC8, MIXL1,
RHCG, LCT, FBXO40, FAM20C, ZNF860, LOC100130950, TRIM31, HUNK, ACSS3, WWC1, ZNF385B, LRRC4C, ABCA9, CD34, PAX5, RAPGEF4, SPMIP6, BARX2, SIRPB2, FCRL3, KCNQ2, STEAP4, CFAP299, CLEC5A, MTUS1,
HS3ST4, SPSB4, RASGRF1, OR11A1, COL27A1, JAG1, ABCG5, SCN1A, ACAN, CCL25, LAMA2, CPN1, PTPRD, GDNF, ENPP2, ABCG4, CDYL2, LOC100422737, EPN3, ADCYAP1R1, SLC15A1, CNTN5, CNDP1, FREM2, SHANK2,
CMKLR2, AP1M2, CCDC40, LPP, ATP1A2, HRG, ITIH3, JPH2, CRX, CD209, KIR3DX1, MATN3, LOC339803, SMCR5, AZGP1, CSMD2, NPTX2, CCL22, DTX1, OR2Z1, FBLN7, C8orf74, COL16A1, NRG2, ELF5,
BCAR4, RIPOR2, EFEMP1, SIPA1L2, SLC34A1, PARVG, SLC24A4, ST6GAL2, ZFP3, ITPK1-AS1, LY9, EPHA1, PLCB4, IGFBP2, GRIK2, ADH1B, CRHR1, FCAMR, GRIN2A, CLNK, DMGDH, CADPS, TMEM130, GRM7, ANK2,
UBL4B, LY96, SHROOM4, PLXNA4, BDH1, MYOM3, NRP2, HGFAC, DCLK1, HOOK1, PAQR5, CCDC110, ABCA4, MAFB, CES4A, GPX2, TIAM1, RAET1K, FHL1, DIPK2B, TTLL6, SEZ6, CLEC12A, TCP11, IGSF22,
DCC, CTAGE1, ARMS2, C16orf54, TTLL9, KLK3, SCN7A, HLA-G, TBC1D29P, MPPED2, FRMPD1, DPYSL3, ZC3HAV1L, SLC26A7, ACTC1, PRICKLE2, ACOX2, POTEC, KLKP1, GJA5, IRF8, TRIM6-TRIM34, CDH3, RFX4, ERMN,
UNC80, C1orf115, TGM4, SLC38A11, WFDC1, CREB3L3, KRT19P2, SFRP2, GPC5, PCBP3, CYP2B6, LENEP, FAM153A, GRM4, HTR3A, LILRP2, OR4N3P, LRRC18, RAB19, HSD17B2, PTPRZ1, WNT5A, CBLIF, RGS8, GARIN3,
NAALADL2, GCNT1, OR10J3, ODF4, RGR, ALDH3B2, GLB1L3, KANK4, NLGN4X, INMT, ACTL6B, SLC13A5, CD6, PART1, ACSM2A, ACTN3, SOX7, LEP, BLNK, SPMIP5, MDGA2, FCGR3B, GLOD5, FER1L4, LRRTM4,
DOCK5, CD4, FBXW10B, WFDC3, SIRPB1, CCR2, LAX1, ENTREP1, LMX1B, NOVA1, FCRL5, CACNA1D, RHO, KIF6, SHE, GPR148, ERBB4, ZHX2, ARSI, DNAH2, TLX1NB, ADRA2B, RAB36, OR10V1, OR7G3,
TRPM1, MYO10, SYCP3, KLF17, KLK9, DNAH9, L3MBTL4, NKAIN1, FZD10, MUC16, COL21A1, PDGFRA, SLC4A9, F13A1, PADI3, NR1I2, JAZF1, OR2C3, SLC12A3, PLA2G2D, MGLL, DDX43, LINC03040, LOC284632, FER1L5,
TAAR5, MYOC, FGFR2, CLIC5, C1QC, JPH1, PDE10A, SGSM1, NACA4P, CDHR3, KRT77, BMP7, CFTR, FMO1, TRPM5, PAG1, SEC14L3, ZNF423, NEFM, SOX9, KLRD1, ANGPTL2, CCN3, IL22RA1, MEGF11,
TDRD10, NEK10, SLC26A5, PSG6, SLC36A2, SLC18A3, SLC35F1, OLIG2, PNMA2, KC6, ECT2L, CSH2, HIF3A, NHERF4, EPB41L3, NECAB2, PRND, ACSM2B, CCR8, GGTLC2, MS4A7, SV2C, GPR84, ZNF471, PRAP1,
CPA4, GNAT2, SCUBE3, SMO, LOC100133920, P2RX3, TYROBP, LRRC10B, SLC6A10P, NLRP12, PRSS45P, HDAC9, CABLES1, OR2H1, ATP5MGL, SCN2B, PCARE, DBIL5P2, ETV3L, CAPN11, KCNN2, EFR3B, SLA2, CCN6, ASB18,
APOC2, EYA4, LPO, POU5F1P3, OR10H5, CRIPTO, DLGAP1, C6, SEMA3C, RIMS4, LOX, C1orf21, CRISPLD1, SLIT2, CCDC144BP, AUTS2, ALPP, PRSS12, PRDM9, TAGAP, DRGX, GAS1, EFNA5, SPATA12, DIO2,
KRT222, ANKS1B, CYP4X1, HTR1D, FLJ42393, PDPN, OR7G2, PLA2G10, ALS2CL, CRNN, CRIP3, SLC22A11, SEMA5B, ABLIM1, COL12A1, LRMDA, RIMS2, TH, TAFA3, OR2AG1, SORBS2, GBX1, ROR1, SIGLEC6, EVC,
CCDC80, SLC7A2, DAO, TNR, TSHZ3, C1QL2, PTPRK, CDH12, B3GNT7, LRTM2, GOLGA6C, UMOD, SGCD, CYP7B1, MYT1L, SMOC1, CCL3L3, H4C4, CD300A, MSR1, LRRC70, OR2A7, RIMBP2, RBP1, TMEM213

Perturbed factor: RNF2 (DataSet_02_68)
